pinacidil-6356
Homo sapiens, Harmonizome dataset CMAP Signatures of Differentially Expressed Genes for Small Molecules

Set type: small molecule perturbation
Association: gene-small molecule associations by differential expression of gene following small molecule perturbation
Measurement: gene expression by microarray

Increased expression (97):
ELL, NEB, LOC81691, METTL5, IGL, BMP1, HOXB5, MED25, MED18, ABCG2, ZNF93, TNFSF10, PRRC2B, HLA-DPA1, ATP13A2, PHF20, PDE4C, EDIL3, CD82, ATP9A, KCNJ12, CIB2, PLCL2, NT5M, TUBGCP2,
IGLJ3, ERCC5, ARRB2, PRKACG, BGLAP, RYR2, PTPRU, KIF5A, CISH, GOLGA2, KMO, UNKL, SULT1B1, FOXO1, LPP, MAPK8, ARL3, AKR1C2, ZZEF1, EMP1, FBXO31, PLEKHF1, PTBP3, PLAAT1, SCARB2,
CDKN1C, EIF1, AKAP5, KCNG1, IFT122, PECAM1, H2AC13, RRN3P1, FGF8, KCTD13, GBP1, HYMAI, PDLIM3, COPG2IT1, PKD1L1-AS1, IGFLR1, SYNJ2, SAFB2, PHLDB1, BCL2, GON4L, DNAJB5, BNIP1, SPTLC2, GLYR1,
PCDH1, PLXNA1, IL6ST, ZKSCAN1, ZNF446, CLCN7, NDOR1, LRRTM2, ATP6V0A2, TRAPPC6A, SPN, SLC16A5, RIN3, APOC4, SPINK5, HOXA11, PCNX2, MON1B, NUCB1, SUN1, LEFTY1, CALD1

Decreased expression (99):
- ABCC4 (ATP binding cassette subfamily C member 4 (PEL blood group))
- ABTB2 (ankyrin repeat and BTB domain containing 2)
- ACADS (acyl-CoA dehydrogenase short chain)
- ACTR3B (actin related protein 3B)
- ADAMTSL3 (ADAMTS like 3)
- ADGRG2 (adhesion G protein-coupled receptor G2)
- AFAP1 (actin filament associated protein 1)
- ANKZF1 (ankyrin repeat and zinc finger peptidyl tRNA hydrolase 1)
- ANOS1 (anosmin 1)
- ARMC6 (armadillo repeat containing 6)
- ARMCX2 (armadillo repeat containing X-linked 2)
- ARMCX4 (armadillo repeat containing X-linked 4)
- ATG14 (autophagy related 14)
- ATP10D (ATPase phospholipid transporting 10D (putative))
- B3GNT2 (UDP-GlcNAc:betaGal beta-1,3-N-acetylglucosaminyltransferase 2)
- CAPG (capping actin protein, gelsolin like)
- CDC37L1 (cell division cycle 37 like 1, HSP90 cochaperone)
- CDH3 (cadherin 3)
- CFAP44 (cilia and flagella associated protein 44)
- CLIP4 (CAP-Gly domain containing linker protein family member 4)
- DCAF17 (DDB1 and CUL4 associated factor 17)
- DDIT4 (DNA damage inducible transcript 4)
- DHX57 (DExH-box helicase 57)
- DLEU2 (deleted in lymphocytic leukemia 2)
- DNAJC12 (DnaJ heat shock protein family (Hsp40) member C12)
- DRAM1 (DNA damage regulated autophagy modulator 1)
- EGF (epidermal growth factor)
- EML4 (EMAP like 4)
- ERN2 (endoplasmic reticulum to nucleus signaling 2)
- ETNK2 (ethanolamine kinase 2)
- FDXR (ferredoxin reductase)
- FER (FER tyrosine kinase)
- FSTL3 (follistatin like 3)
- GALNT12 (polypeptide N-acetylgalactosaminyltransferase 12)
- GALNT14 (polypeptide N-acetylgalactosaminyltransferase 14)
- GDE1 (glycerophosphodiester phosphodiesterase 1)
- GJC1 (gap junction protein gamma 1)
- GRAMD1B (GRAM domain containing 1B)
- GTF2I (general transcription factor IIi)
- GTF3C5 (general transcription factor IIIC subunit 5)
- H2BC10 (H2B clustered histone 10)
- HOMER2 (homer scaffold protein 2)
- HSD17B2 (hydroxysteroid 17-beta dehydrogenase 2)
- INO80D (INO80 complex subunit D)
- ITGB2 (integrin subunit beta 2)
- KCNMB3 (potassium calcium-activated channel subfamily M regulatory beta subunit 3)
- KRT75 (keratin 75)
- LSR (lipolysis stimulated lipoprotein receptor)
- MATCAP2 (microtubule associated tyrosine carboxypeptidase 2)
- METTL25B (methyltransferase like 25B)
- MOSPD3 (motile sperm domain containing 3)
- MTG1 (mitochondrial ribosome associated GTPase 1)
- MYO1D (myosin ID)
- NDRG4 (NDRG family member 4)
- NHEJ1 (non-homologous end joining factor 1)
- NID2 (nidogen 2)
- NOL6 (nucleolar protein 6)
- NR1H3 (nuclear receptor subfamily 1 group H member 3)
- ORAI3 (ORAI calcium release-activated calcium modulator 3)
- P2RX4 (purinergic receptor P2X 4)
- PACS1 (phosphofurin acidic cluster sorting protein 1)
- PECR (peroxisomal trans-2-enoyl-CoA reductase)
- PEG3 (paternally expressed 3)
- PIM2 (Pim-2 proto-oncogene, serine/threonine kinase)
- POLR3D (RNA polymerase III subunit D)
- POMT2 (protein O-mannosyltransferase 2)
- PSKH1 (protein serine kinase H1)
- QTRT1 (queuine tRNA-ribosyltransferase catalytic subunit 1)
- RAB3IL1 (RAB3A interacting protein like 1)
- RAB4B (RAB4B, member RAS oncogene family)
- RANBP17 (RAN binding protein 17)
- RFX7 (regulatory factor X7)
- RNF141 (ring finger protein 141)
- SKA1 (spindle and kinetochore associated complex subunit 1)
- SLC25A40 (solute carrier family 25 member 40)
- SLC3A1 (solute carrier family 3 member 1)
- SNX15 (sorting nexin 15)
- SYNE3 (spectrin repeat containing nuclear envelope family member 3)
- TEX2 (testis expressed 2)
- TLN1 (talin 1)
- TMEM120B (transmembrane protein 120B)
- TMEM177 (transmembrane protein 177)
- TMEM8B (transmembrane protein 8B)
- TPCN1 (two pore segment channel 1)
- TRAF6 (TNF receptor associated factor 6)
- TRAIP (TRAF interacting protein)
- TTC17 (tetratricopeptide repeat domain 17)
- TTC31 (tetratricopeptide repeat domain 31)
- TTC33 (tetratricopeptide repeat domain 33)
- UEVLD (UEV and lactate/malate dehyrogenase domains)
- USPL1 (ubiquitin specific peptidase like 1)
- WDR91 (WD repeat domain 91)
- WNT7A (Wnt family member 7A)
- ZC3H12A (zinc finger CCCH-type containing 12A)
- ZDHHC24 (zDHHC palmitoyltransferase 24)
- ZNF571 (zinc finger protein 571)
- ZNF668 (zinc finger protein 668)
- ZNF747 (zinc finger protein 747)
- ZXDC (ZXD family zinc finger C)
